CPC020 MCF7 24H-BRD-K11558771-10.0
Homo sapiens, Enrichr library LINCS L1000 Chem Pert

Set type: genes differentially expressed after treatment with a drug or compound
Resource: https://clue.io/

Up-regulated or higher (28):
ACTL7A ADA ASPH ATP2B3 ATP6V0A1 BMP15 C2orf68 C2orf72 CACTIN CALY CCL11 CCL5 CLCN4 CNOT6 COPS7B DENR DTX2 EHMT1 IFNW1 IL13RA1 KRR1 MISP NPHP4 NPM1 PTK2B
RTN3 TAPBPL ZNF329

Down-regulated or lower (14):
- AAK1 (AP2 associated kinase 1)
- ANKRD36BP2 (ankyrin repeat domain 36B pseudogene 2)
- BOP1 (BOP1 ribosomal biogenesis factor)
- CD86 (CD86 molecule)
- CYP51A1 (cytochrome P450 family 51 subfamily A member 1)
- DCAF8 (DDB1 and CUL4 associated factor 8)
- DNAJC4 (DnaJ heat shock protein family (Hsp40) member C4)
- DNTTIP2 (deoxynucleotidyltransferase terminal interacting protein 2)
- EIF4B (eukaryotic translation initiation factor 4B)
- KLHL22 (kelch like family member 22)
- NOP14-AS1 (NOP14 antisense RNA 1)
- OXCT1 (3-oxoacid CoA-transferase 1)
- TFDP1 (transcription factor Dp-1)
- WNT6 (Wnt family member 6)
